Organism: Homo sapiens
Source: Enrichr library LINCS L1000 Chem Pert
Set type: genes differentially expressed after treatment with a drug or compound
Resource: https://clue.io/

Up-regulated or higher (70):
ABCA5, ACSBG1, ACTG1, ADAM23, ADH5, ADIPOR2, ALDOB, APEH, APOE, ASB4, ASRGL1, B9D2, BTN2A2, CAPG, CAPZA2, CASP1, CDHR1, CLN8, CREB1, CYP4F11, DDX18, DDX28, DICER1, DKFZP434A062, DPT,
ENDOU, EP300, ERLIN1, FAM234B, FH, FOXC2, GNL3L, GPC1, HEBP1, HSPH1, HTR3A, IBTK, IFNGR1, IGHM, INPP5D, IRS1, ITGA5, ITGA6, KIF18A, LMO4, LOXL1, LSM14A, LYRM1, MBNL1, MELK,
MIS18A, MPIG6B, NOSIP, NPFFR1, NR3C1, NRL, PKP3, PMM2, PPWD1, PTK2B, RBMS1, SH3BP5, SMC1A, SYNGR3, SYNRG, TBC1D1, TLCD3A, TMEM258, UBQLN2, VWA7

Down-regulated or lower (133):
CALR PPP1R14B ELAVL4 COPZ2 MAPKBP1 ADCY1 GATA3 CHD3 ACTR5 FAM184A MIR9-1HG ALDH3B1 DAXX CDC25A CAPN3 ARHGAP35 SPAG7 FIRRM BAZ2A FBRS DEFB1 ATP8B2 NRIP3 CASP10 ATP6V1D
CCL18 LSR UFM1 ANXA11 CD7 CNOT4 FOLH1 ANXA5 IKBKB TRAPPC6A CENPN C14orf93 CAPNS1 ZNF10 SHC1 PLS1 SYNE2 GPR161 CCT8L2 COL5A1 ARL1 CAPRIN1 CD33 CD80 CLDN11
CDC16 CYP1A1 ADGRL4 CRK ADAM12 CAPN9 ALDH1B1 PAGR1 CCKBR RETREG2 AMD1 MNAT1 ACTB DYNC1LI2 DUSP3 SATB1 CES3 SPP1 ACOX1 AKAP13 CCZ1 LINC01565 CD47 RAB31 MSH6
ELAVL1 ATP6V0E1 NNT MTCL1 LBR CD6 CDC14A ANAPC5 MIF LPGAT1 CCDC144A ALAD CRB1 CRYBB1 OXCT1 EID1 PIP4K2B ELK4 ASCL1 BAHD1 GAR1 TMEM97 TMCO1 BBLN STAT5B
CD3G DBP KIFBP FKBP4 DYNLL1 DSP POP4 ADAM5 ARL6IP4 DNAJA2 EGFR ASMT DEGS1 ABCD1 ABCC6 ASB1 LAGE3 ADGRB3 TPD52L2 CLPP ZC2HC1C CLBA1 CCDC33 CTRL TIMM17B
ATP2A3 FBLN2 CCDC93 BABAM2 GPD2 FBXO11 BEND5 BCL6

Gene set: CPC007 MCF7 24H-k784-3131-10.0
